Gene set: CPC006 JHUEM2 6H-BRD-K92317137-10.0
Species: Homo sapiens
Database: Enrichr library LINCS L1000 Chem Pert
Set type: genes differentially expressed after treatment with a drug or compound
Resource: https://clue.io/

Up-regulated or higher (99):
- ABCD3 (ATP binding cassette subfamily D member 3)
- ACTB (actin beta)
- ADH5 (alcohol dehydrogenase 5 (class III), chi polypeptide)
- ALDH3A2 (aldehyde dehydrogenase 3 family member A2)
- ANKRD10 (ankyrin repeat domain 10)
- ARHGAP28 (Rho GTPase activating protein 28)
- ARHGAP33 (Rho GTPase activating protein 33)
- ARHGAP35 (Rho GTPase activating protein 35)
- ARIH1 (ariadne RBR E3 ubiquitin protein ligase 1)
- ATP2B2 (ATPase plasma membrane Ca2+ transporting 2)
- ATP2B3 (ATPase plasma membrane Ca2+ transporting 3)
- AURKA (aurora kinase A)
- BMP10 (bone morphogenetic protein 10)
- BRAP (BRCA1 associated protein)
- C11orf71 (chromosome 11 open reading frame 71)
- C1orf35 (chromosome 1 open reading frame 35)
- CAPZA2 (capping actin protein of muscle Z-line subunit alpha 2)
- CCDC59 (coiled-coil domain containing 59)
- CCL25 (C-C motif chemokine ligand 25)
- CD44 (CD44 molecule (IN blood group))
- CEACAM5 (CEA cell adhesion molecule 5)
- CHI3L1 (chitinase 3 like 1)
- CLU (clusterin)
- CNNM3 (cyclin and CBS domain divalent metal cation transport mediator 3)
- CORO1A (coronin 1A)
- CXCL11 (C-X-C motif chemokine ligand 11)
- CYLD (CYLD lysine 63 deubiquitinase)
- CYP51A1 (cytochrome P450 family 51 subfamily A member 1)
- DDX60 (DExD/H-box helicase 60)
- DICER1 (dicer 1, ribonuclease III)
- DMWD (DM1 locus, WD repeat containing)
- DPYD (dihydropyrimidine dehydrogenase)
- DTNB (dystrobrevin beta)
- EI24 (EI24 autophagy associated transmembrane protein)
- EN1 (engrailed homeobox 1)
- EPOR (erythropoietin receptor)
- ETF1 (eukaryotic translation termination factor 1)
- EZH2 (enhancer of zeste 2 polycomb repressive complex 2 subunit)
- FAM149B1 (family with sequence similarity 149 member B1)
- H2BC8 (H2B clustered histone 8)
- HAVCR1 (hepatitis A virus cellular receptor 1)
- HGD (homogentisate 1,2-dioxygenase)
- HSP90B1 (heat shock protein 90 beta family member 1)
- HSPH1 (heat shock protein family H (Hsp110) member 1)
- HTR3A (5-hydroxytryptamine receptor 3A)
- HTR5A (5-hydroxytryptamine receptor 5A)
- INO80B (INO80 complex subunit B)
- IPO13 (importin 13)
- ITCH (itchy E3 ubiquitin protein ligase)
- ITSN1 (intersectin 1)
- JPT2 (Jupiter microtubule associated homolog 2)
- KAT7 (lysine acetyltransferase 7)
- KCND3 (potassium voltage-gated channel subfamily D member 3)
- KDM4B (lysine demethylase 4B)
- KHDRBS3 (KH RNA binding domain containing, signal transduction associated 3)
- KIF18B (kinesin family member 18B)
- KLHL21 (kelch like family member 21)
- LHFPL6 (LHFPL tetraspan subfamily member 6)
- LIPA (lipase A, lysosomal acid type)
- MEAK7 (MTOR associated protein MEAK7)
- MELK (maternal embryonic leucine zipper kinase)
- MIA2 (MIA SH3 domain ER export factor 2)
- MTF2 (metal response element binding transcription factor 2)
- NEU2 (neuraminidase 2)
- NFIB (nuclear factor I B)
- NFX1 (nuclear transcription factor, X-box binding 1)
- NR0B2 (nuclear receptor subfamily 0 group B member 2)
- NRP2 (neuropilin 2)
- PAX8 (paired box 8)
- PHGDH (phosphoglycerate dehydrogenase)
- PODNL1 (podocan like 1)
- PRCP (prolylcarboxypeptidase)
- PSMC6 (proteasome 26S subunit, ATPase 6)
- PTK2B (protein tyrosine kinase 2 beta)
- PTPN1 (protein tyrosine phosphatase non-receptor type 1)
- RASA1 (RAS p21 protein activator 1)
- RFC2 (replication factor C subunit 2)
- RHOV (ras homolog family member V)
- SLC14A2 (solute carrier family 14 member 2)
- SLC27A3 (solute carrier family 27 member 3)
- SMYD3 (SET and MYND domain containing 3)
- SNAP25 (synaptosome associated protein 25)
- SPEN (spen family transcriptional repressor)
- SUB1 (SUB1 regulator of transcription)
- TNIP1 (TNFAIP3 interacting protein 1)
- TRAM2 (translocation associated membrane protein 2)
- XPO7 (exportin 7)
- ZNF586 (zinc finger protein 586)
- ZNF783 (zinc finger protein 783)
- ZNF787 (zinc finger protein 787)
- ZNF79 (zinc finger protein 79)
- ZNHIT2 (zinc finger HIT-type containing 2)
- ZNHIT3 (zinc finger HIT-type containing 3)
- ZNHIT6 (zinc finger HIT-type containing 6)
- ZSWIM1 (zinc finger SWIM-type containing 1)
- ZWILCH (zwilch kinetochore protein)
- ZWINT (ZW10 interacting kinetochore protein)
- ZXDB (zinc finger X-linked duplicated B)
- ZXDC (ZXD family zinc finger C)

Down-regulated or lower (56):
ABCA6 ALDOA AMACR APRT AQP1 ARID3B ATP2A3 ATXN10 ATXN7L1 BBIP1 BMP7 BPHL C14orf93 CASKIN2 CCDC81 CCDC91 CCL18 CD82 CEACAM1 CEP97 CHCHD7 CLEC1B COL2A1 COLGALT2 CRB1
CST1 CYB5B DHRS9 EGOT ESD FAM182B FAM222B GBE1 GJD2 GUCY1B1 GUCY1B2 GZMK HCG4B HDLBP IKBKB INPP1 INTS9 ITPR2 KCNA10 KCNA2 LARP1 LPGAT1 MAPKBP1 NCK2 RAP1GAP
SPAG7 SUGCT TBPL1 TMEM97 ZNF669 ZNF821
